# PIANP

Organism: Homo sapiens
Source: Harmonizome dataset CM4AI KOLF21J CRISPRi Gene Perturbation Atlas
Set type: gene perturbation
Association: gene-gene perturbation associations by differential expression of gene A following perturbation of gene B
Measurement: gene expression by RNA-seq

PILR alpha associated neural protein (NCBI Entrez Gene Database, 196500)

Increased expression (219):
ASB15, FOXR1, SLC15A5, HSD3B2, SLC30A4, TNFSF18, GPR21, REN, TCAF2, ADTRP, RASSF10, TM4SF20, CARD16, CARD18, CDH5, CD19, PRICKLE4, HES7, GLYAT, HORMAD1, UNC45B, CYP4F12, HMX1, NMUR2, KRTAP12-1,
TPH1, MEIG1, CD3E, ABRA, MRGPRX4, TMC3, DIO3, TMCO5A, HAS1, PTGER2, PCDH8, CACNG1, KIAA2012, RLN3, TMPRSS6, C1GALT1C1L, ASCL1, NKAPL, OR9H1, CAPN9, TRPC7, SPIC, RD3, ELOVL3, OR2T8,
OR1C1, ARL14EPL, CES4A, STING1, DNAI7, LRRC8C-DT, REELD1, H4C14, CFAP276, CATSPERZ, CCDC190, MINAR2, DNAAF8, DYNAP, ROPN1, BPIFA2, FPR2, SLC22A16, P2RY6, HNF4A, GPR6, COL19A1, LY86, TRIM60, TNFRSF19,
CCR6, S100B, CDK5R2, PIWIL1, PRRT4, MYH13, IL6, OR51B4, DSG1, INHBC, GTF2A1L, NPBWR2, RPA4, HSF4, PRSS38, GPR62, DND1, IL12A, FIGLA, TOPAZ1, LRRC46, ABCA10, DDX4, HIGD2B, POTEF,
KCNK4, SIGLEC15, SCARF1, EGR2, ZFP92, VWA7, MUC17, C22orf42, SVOP, SAMD9, GLOD5, FAM222A, GPR12, UTS2R, CHIT1, ZNF541, CD27, GCM1, OPN1LW, IL37, MAGEA10, ZNF831, ATP6V0D2, ITGA8, GPRC5D,
BTG4, KCNK16, ADAM18, GPRC6A, GOLGA8J, PADI6, CD8B, NKX6-3, GCGR, TSPAN19, LPO, IL10RA, TYR, CRIP1, RDH16, SNRPD2, STX8, ALDH1B1, STK17B, C6orf118, CRACR2B, PCIF1, SURF1, EXD2, RCAN1,
SLC26A8, PLEKHO1, INPP5F, KAT2A, SRP19, SACM1L, KLF10, WRAP73, CCDC61, ORC2, TK1, MCOLN1, TRIM21, LRFN3, SERPINE3, CCDC106, WDR26, CEMIP, G3BP2, ZNF71, EDEM1, DCPS, ACKR3, KCNE2, RAMP3,
RAD51AP2, PLEK2, TRIM41, ZDHHC22, PAFAH1B1, PHF13, ZNF112, ROBO4, CCDC83, NDUFAF1, PDE5A, SELENOK, NAPG, OSBPL11, TMEM132B, CXCL1, LAT, OR4D1, LOC390937, NCSTN, CPT1B, MIGA2, MOSPD1, PRDX4, NHSL2,
SCO1, RBM26, P2RY11, ACTL6A, DKK3, MXD1, CLIC1, HSBP1L1, ATP5MC3, ZNF785, GPAT4, CD247, TMEM182, L1CAM, PEX2, VPS37B, NUP62, SPIN4, PLK4

Decreased expression (128):
- EDDM3A (epididymal protein 3A)
- TNS2 (tensin 2)
- AMBP (alpha-1-microglobulin/bikunin precursor)
- CXCL14 (C-X-C motif chemokine ligand 14)
- A1CF (APOBEC1 complementation factor)
- CXCL16 (C-X-C motif chemokine ligand 16)
- BCAS1 (brain enriched myelin associated protein 1)
- ARHGAP15 (Rho GTPase activating protein 15)
- ZNF705D (zinc finger protein 705D)
- RAB36 (RAB36, member RAS oncogene family)
- CNTF (ciliary neurotrophic factor)
- PCDHB13 (protocadherin beta 13)
- XPNPEP2 (X-prolyl aminopeptidase 2)
- LRRC63 (leucine rich repeat containing 63)
- OXT (oxytocin/neurophysin I prepropeptide)
- SLC5A11 (solute carrier family 5 member 11)
- CRB1 (crumbs cell polarity complex component 1)
- NXPH3 (neurexophilin 3)
- EBI3 (Epstein-Barr virus induced 3)
- SERPINA10 (serpin family A member 10)
- PSD2 (pleckstrin and Sec7 domain containing 2)
- PLK1 (polo like kinase 1)
- COL20A1 (collagen type XX alpha 1 chain)
- FRMPD2 (FERM and PDZ domain containing 2)
- ZNF703 (zinc finger protein 703)
- LRRIQ3 (leucine rich repeats and IQ motif containing 3)
- C1orf105 (chromosome 1 open reading frame 105)
- CDH22 (cadherin 22)
- ITGA11 (integrin subunit alpha 11)
- SALL2 (spalt like transcription factor 2)
- GTF2IRD2 (GTF2I repeat domain containing 2)
- CRYBA1 (crystallin beta A1)
- SMIM45 (small integral membrane protein 45)
- RIPOR2 (RHO family interacting cell polarization regulator 2)
- CDH17 (cadherin 17)
- DEFB131B (defensin beta 131B)
- LDLRAD2 (low density lipoprotein receptor class A domain containing 2)
- CBY3 (chibby family member 3)
- SLC2A1 (solute carrier family 2 member 1)
- C1orf74 (chromosome 1 open reading frame 74)
- GIPR (gastric inhibitory polypeptide receptor)
- FOXP1 (forkhead box P1)
- RAB35 (RAB35, member RAS oncogene family)
- NDUFB3 (NADH:ubiquinone oxidoreductase subunit B3)
- MYH2 (myosin heavy chain 2)
- ARRDC2 (arrestin domain containing 2)
- SFPQ (splicing factor proline and glutamine rich)
- SYT15B (synaptotagmin 15B)
- NAA38 (N-alpha-acetyltransferase 38, NatC auxiliary subunit)
- LYSMD4 (LysM domain containing 4)
- HNRNPA1L2 (heterogeneous nuclear ribonucleoprotein A1 like 2)
- NOA1 (nitric oxide associated 1)
- MGARP (mitochondria localized glutamic acid rich protein)
- MOB3C (MOB kinase activator 3C)
- ODAD3 (outer dynein arm docking complex subunit 3)
- DGKQ (diacylglycerol kinase theta)
- RNFT1 (ring finger protein, transmembrane 1)
- NOS3 (nitric oxide synthase 3)
- HSPA14 (heat shock protein family A (Hsp70) member 14)
- NFKB2 (nuclear factor kappa B subunit 2)
- FAM110D (family with sequence similarity 110 member D)
- TRIM34 (tripartite motif containing 34)
- WWP2 (WW domain containing E3 ubiquitin protein ligase 2)
- MYO3B (myosin IIIB)
- ADAM11 (ADAM metallopeptidase domain 11)
- DPYS (dihydropyrimidinase)
- TRIR (telomerase RNA component interacting RNase)
- NXPH1 (neurexophilin 1)
- FBXL17 (F-box and leucine rich repeat protein 17)
- FAM171B (family with sequence similarity 171 member B)
- TXLNA (taxilin alpha)
- CAPN11 (calpain 11)
- RBMS2 (RNA binding motif single stranded interacting protein 2)
- NRXN3 (neurexin 3)
- PPP1R1C (protein phosphatase 1 regulatory inhibitor subunit 1C)
- IL6ST-DT (IL6ST divergent transcript)
- PCDHGB7 (protocadherin gamma subfamily B, 7)
- PPP6C (protein phosphatase 6 catalytic subunit)
- TTC27 (tetratricopeptide repeat domain 27)
- GRIK4 (glutamate ionotropic receptor kainate type subunit 4)
- SERBP1 (SERPINE1 mRNA binding protein 1)
- BCAS2 (BCAS2 pre-mRNA processing factor)
- ZKSCAN8 (zinc finger with KRAB and SCAN domains 8)
- IP6K1 (inositol hexakisphosphate kinase 1)
- GCKR (glucokinase regulator)
- ARHGEF33 (Rho guanine nucleotide exchange factor 33)
- KIF17 (kinesin family member 17)
- ZIC1 (Zic family zinc finger 1)
- CUL9 (cullin 9)
- PNKP (polynucleotide kinase 3'-phosphatase)
- SCG5 (secretogranin V)
- MRPL44 (mitochondrial ribosomal protein L44)
- CTF1 (cardiotrophin 1)
- LSMEM1 (leucine rich single-pass membrane protein 1)
- CHD3 (chromodomain helicase DNA binding protein 3)
- FXYD3 (FXYD domain containing ion transport regulator 3)
- YY2 (YY2 transcription factor)
- C5AR1 (complement C5a receptor 1)
- RASL11A (RAS like family 11 member A)
- C11orf68 (chromosome 11 open reading frame 68)
- ITPRIP (inositol 1,4,5-trisphosphate receptor interacting protein)
- ZSWIM4 (zinc finger SWIM-type containing 4)
- CAP2 (cyclase associated actin cytoskeleton regulatory protein 2)
- UBIAD1 (UbiA prenyltransferase domain containing 1)
- TRIM71 (tripartite motif containing 71)
- STK31 (serine/threonine kinase 31)
- PUDP (pseudouridine 5'-phosphatase)
- CPT2 (carnitine palmitoyltransferase 2)
- CUL4B (cullin 4B)
- RTF2 (replication termination factor 2)
- PLPP3 (phospholipid phosphatase 3)
- TIGD4 (tigger transposable element derived 4)
- ZNF749 (zinc finger protein 749)
- DTX3L (deltex E3 ubiquitin ligase 3L)
- KCNN2 (potassium calcium-activated channel subfamily N member 2)
- MAT2A (methionine adenosyltransferase 2A)
- OBI1 (ORC ubiquitin ligase 1)
- RILP (Rab interacting lysosomal protein)
- SH3PXD2B (SH3 and PX domains 2B)
- MAP3K14 (mitogen-activated protein kinase kinase kinase 14)
- BET1L (Bet1 golgi vesicular membrane trafficking protein like)
- DAB1 (DAB adaptor protein 1)
- KCNH7 (potassium voltage-gated channel subfamily H member 7)
- MKS1 (MKS transition zone complex subunit 1)
- SPIDR (scaffold protein involved in DNA repair)
- H4C8 (H4 clustered histone 8)
- HNRNPA3 (heterogeneous nuclear ribonucleoprotein A3)
- SUSD6 (sushi domain containing 6)
